Organism: Homo sapiens
Source: Enrichr library L1000 Kinase and GPCR Perturbations
Set type: genes differentially expressed after knockdown, knockout, mutation or overexpression of the named gene
Resource: https://clue.io/

Up-regulated or higher (300):
ACTMAP, ADAM11, ADAM3A, ADAMTS6, ADAMTS7, ADCY1, ADCY2, ADCYAP1, AKAP13, ALX3, APOL5, AR, ARAP3, ARMH3, ATP1B2, ATPAF2, AVPR1A, AVPR2, B3GALT1, BBOX1, BCKDK, BMP10, BMP8B, BPY2, BRS3,
C19orf73, C1orf50, CABP2, CABP5, CACNA1E, CACNB4, CADM3, CAMSAP1, CATSPERG, CBFA2T3, CBX2, CCDC177, CCL27, CCR3, CD2BP2, CDADC1, CDH11, CDHR1, CDHR5, CEBPE, CEP295, CHAF1A, CHAT, CHRNA4, CHRNG,
CLDN9, CLOCK, CLSPN, CNGA1, CNGB1, COQ8B, CPLANE2, CRACDL, CRHR1, CRYBB1, CRYBB2, CTAGE11P, CXCL11, CYLD, CYP2C19, CYP2U1, DBP, DDO, DENND1C, DENND2D, DIAPH2-AS1, DLG3, DNAH6, DNAH9, DNAJB5,
DNAJC17, DRD3, DSCR4, DUX4L8, DYRK2, E4F1, EDA, EFHC2, EMSY, EPCIP, EVI5, EVPL, EWSR1, EXOC1, FAM110B, FAM182A, FAM186A, FBXW4, FCAR, FLJ20712, FLJ21369, FN3K, FOXE3, FRMD1, FRMPD1,
FRMPD4, FRYL, FZD8, GABRB2, GAS8-AS1, GCK, GEMIN8, GFM1, GHRHR, GJA5, GK2, GNA15, GNRHR, GOSR2, GPR19, GPR32, GRIA4, GRID2, GRIN2B, GRIP1, GSTT4, GTPBP1, HCAR3, HCRTR1, HESX1,
HIGD1B, HLX, HNF4A, HOXD12, HR44, HRH4, HS6ST1, HTN1, IFNB1, IFNW1, IFT22, IL17A, IL1A, IL25, IL9R, INSM1, ITSN1, IVD, JMJD4, JPH2, KANK1, KATNB1, KCNB2, KCNJ8, KHDC4,
KIF16B, KIF24, KIF25-AS1, KIF26B, KIF3B, KIR2DL4, KIR2DS3, KIR3DL1, KLHL11, KLHL12, KRT31, KRT37, LARGE1, LGALS13, LOC220077, LONP2, LPAL2, LRIT1, LRP5, LRRN2, MAB21L1, MAOB, MAPK4, MAU2, MC3R,
MCCC2, MGC12488, MIER2, MINDY2, MIR622, MLLT1, MORC1, MPO, MSI1, MTRF1L, MYO3A, NABP1, NCR1, NCR2, NDOR1, NDUFB8, NDUFS7, NEB, NEK11, NEURL1, NGB, NIN, NOVA2, NPAP1, NPHP1,
NR2E3, NTN3, OR10H2, OR10J1, OR12D3, OR1D2, OR1E1, OR2F1, OR3A1, OR3A2, OR7C1, OSBPL7, P2RX3, PACS2, PAX3, PDE11A, PDE6B, PDX1, PFKFB1, PGK1, PGR, PLXNB2, PMCHL1, PNRC1, POLI,
PPBPP2, PPP1R37, PPP2R3A, PRAMEF10, PRDM11, PROP1, PSG2, PTPRB, RAB40A, RAB4B, RASSF2, RBM12B-AS1, RO60, RPGRIP1, RPL10, RS1, RSPH6A, RUNX1T1, S1PR5, SCN5A, SCRN1, SERPINA7, SETMAR, SH3BGR, SH3BP5,
SHANK1, SIRPA, SLC27A3, SLC2A11, SLC2A4, SLC4A3, SLC6A9, SLITRK2, SMCP, SNCB, SOX14, SPAM1, SPATA6L, SPHK1, SPRYD7, SSPN, SSTR5, ST7L, TAF1B, TARS2, TAS2R1, TAS2R14, TAS2R8, TBR1, TCEA2,
TEAD3, TEP1, THPO, THRB, TIGD6, TMEM143, TNNI3K, TRAPPC6A, TREM1, TTC22, TTLL5, TUBB4A, UNC45A, USP49, USP53, VGF, VPS50, VPS53, WARS1, WDR7, WRNIP1, ZBED4, ZBTB22, ZIC3, ZNF257

Down-regulated or lower (300):
PROSER1, EPB41L1, AAGAB, FLNB, HOXC5, UPF3A, COPZ1, GEMIN2, EDC4, SLC44A1, MIPEP, RNGTT, HAAO, PRR5L, SFMBT1, USP33, STOML2, SEPTIN6, ZNHIT3, GCFC2, TPX2, BTD, PAFAH1B3, DIAPH1, DYNC1LI1,
TIMELESS, CARS1, SH3GL1, TYMS, CKLF, NRBF2, RPS8, FKSG49, C11orf58, RPS6KB1, HDAC4, MINAR1, NUBP2, COX6B1, EDEM1, STAT2, BIRC5, SLC35F6, PDE8A, TLX1, MYL4, TSSC4, RAF1, SEC13, GP1BB,
DTYMK, CFL1, CSF1R, SERPINB7, NOS1, PRDM16, LLGL2, ACOT7, AGMAT, AMBRA1, PIN4, CCNE1, PPIEL, ELAVL2, NCAPH, KLHL36, CEP97, RPS4X, KIAA0586, DGKZ, MIOS, RPS17, CCDC22, CORO1C, TMEM50A,
SH2B1, MAPRE3, POFUT1, PUF60, BORA, ACKR5, TIA1, GNG11, MYG1, EDF1, THADA, CNTNAP2, PCNX2, GDF11, MKI67, BIN3, MED8, ACTR1A, HJURP, CLIP4, UBR7, VLDLR, MAP3K9, ASF1B, EPO,
DHRS11, TP53TG5, CLPX, SMARCD1, HAUS5, COX7C, OXSR1, RFK, HR, DDB2, HAND1, LSM3, CRYGD, TOP6BL, MRPL20, LRAT, LMTK2, GDE1, AVL9, MYL10, TTC12, ITGB5, CCR6, RETREG3, ANKH,
RPS2, APBA1, G6PD, NONO, XPO4, WRAP53, AAR2, ARL8B, URI1, IGBP1, CLCNKB, ARID4B, PYCR1, DDX46, PRSS8, GABARAPL3, KIF15, TMEM109, RAB14, HPS5, MCM10, CHRNA6, ARGLU1, TRIM14, HOXB3,
PTMA, RAB7A, ASXL1, HNF1B, ARL3, MFAP3, RPSA, ITGAE, FUZ, KAT5, TNFSF9, PFKFB4, SOX15, DDX54, TMEM208, H2AC14, SLC6A15, LOC79999, UXT, SLC38A6, MAP4K1, AKAP12, MATN4, TM9SF4, SLC7A10,
CMKLR1, HGC6.3, RCE1, SLCO2B1, DPY19L1, ZNF282, CDCA8, RPS23, AP1G2, PSMB6, SV2B, ASCC1, RALGAPB, RANBP9, VPS37B, P4HA2, GOLGB1, ATP1A3, EEF1G, CDK5RAP2, MTMR14, IQCC, COL7A1, DOCK10, PGAM1,
ABCB6, UBE2NL, INPP5K, U2SURP, STUB1, MSH6, RPN2, PLSCR1, ARHGEF2, CCT4, ZMIZ2, MIA, LRCH4, CYTH1, RPL39, PPIH, TRAF3, BORCS6, ITGA10, MLX, RNF126P1, KIF14, SOX4, RRP7A, CMPK1,
SGPP1, CELF2, MYO1C, PSPN, INPPL1, SRSF3, PIGK, SLC48A1, IFNA6, RPS3, TMEM147, C5orf22, FRMD4A, VSIG10, SLC9A5, B4GALT4, INPP5J, SLC49A3, MTIF2, SPDL1, CD5L, LINC02249, ABCG4, SPN, HKDC1,
WDR3, CDC6, KIF18B, CCDC85C, PTGES3, LUC7L3, ELF1, LYRM1, CELSR3, CLINT1, TROAP, ATP6V0B, ME3, SEPTIN7, PPIA, RPN1, IARS2, RPS29, RPL35, KCNAB2, VPS41, TOP3A, MRPL17, NCAPG2, LAMB3,
KYNU, PSPC1, ADRB2, NR1H3, ZMYM1, NIF3L1, PTBP1, BUB1, KSR1, CRY2, S100A3, DPM2, PPP3CB, PRKAA2, NAPG, MBTPS2, RBM12, SLC25A40, ABHD10, AFTPH, ATP5MC1, TRPC1, SKAP2, TRAV8-3, TOM1

Set: GPR119 knockdown 96h A549
